# (R)-Verapamil (hydrochloride)_A-172

Organism: Homo sapiens
Source: Harmonizome dataset Tahoe Therapeutics Tahoe 100M Perturbation Atlas
Set type: drug perturbation
Association: gene-drug perturbation associations by differential expression of gene following drug perturbation
Measurement: gene expression by RNA-seq

(R)-Verapamil (hydrochloride) perturbation in A-172 cell line (Tahoe Therapeutics)

Increased expression (100):
PODXL DCBLD2 PLAT MT2A FLNB CD44 ERRFI1 ABCA1 PLOD2 APP SPTBN1 HSP90AB1 DST SEPTIN9 BCL2L1 PTPN14 HDAC9 ITGA2 WWTR1 MB21D2 YWHAG ABL2 DOCK5 PRELID2 GLIS3
LDHA NHS TRIO PALM2AKAP2 FNDC3B PRRC2C TOP2A SPTAN1 CRIM1 MBNL1 FLNA ITGB1 IGFBP3 TFPI HSP90AA1 EXT1 SFTPA2 MKI67 SVIL ITPRID2 CENPF STAT3 RHOBTB3 SMYD3 EIF2AK2
SMAD3 ANLN CLTC BPTF PPFIBP1 PCM1 ACTN1 ASPH RUNX1 NFAT5 ELL2 MYOF STAT1 CDH2 DLGAP4 ERBIN LAMB1 FUS SET EZR DNMBP ATXN1 CAPN2 EGR1 PITPNC1
SPARC DSPP MYADM KLF7 JMJD1C TXNRD1 S100A10 LHFPL6 PTPN12 IL6ST AKAP9 B2M STC1 ACTR3 ARRDC3 IFI6 ENO1 IGF2BP3 PDLIM5 SON PABPC1 NFE2L1 UBAP2L MINK1 RRM2

Decreased expression (100):
- HSPA5 (heat shock protein family A (Hsp70) member 5)
- ADAMTS6 (ADAM metallopeptidase with thrombospondin type 1 motif 6)
- SERPINE1 (serpin family E member 1)
- ABI3BP (ABI family member 3 binding protein)
- VIM (vimentin)
- TMSB10 (thymosin beta 10)
- S100A6 (S100 calcium binding protein A6)
- SLC39A11 (solute carrier family 39 member 11)
- CDH13 (cadherin 13)
- CCND1 (cyclin D1)
- COL5A1 (collagen type V alpha 1 chain)
- HSP90B1 (heat shock protein 90 beta family member 1)
- AHNAK (AHNAK nucleoprotein)
- ZFP36L1 (ZFP36 like 1 zinc finger CCCH-type)
- LOX (lysyl oxidase)
- KCNQ5 (potassium voltage-gated channel subfamily Q member 5)
- SLC5A3 (solute carrier family 5 member 3)
- DLG1 (discs large MAGUK scaffold protein 1)
- SEMA5A (semaphorin 5A)
- COL5A2 (collagen type V alpha 2 chain)
- MSI2 (musashi RNA binding protein 2)
- P4HB (prolyl 4-hydroxylase subunit beta)
- CAVIN1 (caveolae associated protein 1)
- LMNA (lamin A/C)
- LOC112694756 (uncharaterized LOC112694756)
- P4HA2 (prolyl 4-hydroxylase subunit alpha 2)
- SLC38A1 (solute carrier family 38 member 1)
- POTEF (POTE ankyrin domain family member F)
- CSTB (cystatin B)
- RPS6KA2 (ribosomal protein S6 kinase A2)
- DIRAS3 (DIRAS family GTPase 3)
- TAGLN2 (transgelin 2)
- FN1 (fibronectin 1)
- COL8A1 (collagen type VIII alpha 1 chain)
- RSAD2 (radical S-adenosyl methionine domain containing 2)
- SERPINE2 (serpin family E member 2)
- GFPT1 (glutamine--fructose-6-phosphate transaminase 1)
- SOD2 (superoxide dismutase 2)
- PDIA3 (protein disulfide isomerase family A member 3)
- COL1A2 (collagen type I alpha 2 chain)
- AUTS2 (activator of transcription and developmental regulator AUTS2)
- MEIS2 (Meis homeobox 2)
- MRPS6 (mitochondrial ribosomal protein S6)
- FLT1 (fms related receptor tyrosine kinase 1)
- ZC3HAV1 (zinc finger CCCH-type containing, antiviral 1)
- SORBS2 (sorbin and SH3 domain containing 2)
- TPM4 (tropomyosin 4)
- RABGEF1 (RAB guanine nucleotide exchange factor 1)
- FTH1 (ferritin heavy chain 1)
- ACTG1 (actin gamma 1)
- FSTL1 (follistatin like 1)
- FBN1 (fibrillin 1)
- CUX1 (cut like homeobox 1)
- IRF2BP2 (interferon regulatory factor 2 binding protein 2)
- AKAP12 (A-kinase anchoring protein 12)
- TNS3 (tensin 3)
- IFIT2 (interferon induced protein with tetratricopeptide repeats 2)
- S100A4 (S100 calcium binding protein A4)
- IFIT3 (interferon induced protein with tetratricopeptide repeats 3)
- PEA15 (proliferation and apoptosis adaptor protein 15)
- SUCNR1 (succinate receptor 1)
- INSIG1 (insulin induced gene 1)
- IL7R (interleukin 7 receptor)
- TIMP2 (TIMP metallopeptidase inhibitor 2)
- MAP1B (microtubule associated protein 1B)
- RPL35A (ribosomal protein L35a)
- PTMA (prothymosin alpha)
- CACNA2D3 (calcium voltage-gated channel auxiliary subunit alpha2delta 3)
- ITGA5 (integrin subunit alpha 5)
- FRMD4A (FERM domain containing 4A)
- RIGI (RNA sensor RIG-I)
- GNAS (GNAS complex locus)
- KRT81 (keratin 81)
- FTL (ferritin light chain)
- RNF168 (ring finger protein 168)
- LOXL2 (lysyl oxidase like 2)
- THBS2 (thrombospondin 2)
- RBMS3 (RNA binding motif single stranded interacting protein 3)
- PFN1 (profilin 1)
- CDC42EP3 (CDC42 effector protein 3)
- TTC3 (tetratricopeptide repeat domain 3)
- COL1A1 (collagen type I alpha 1 chain)
- VDAC1 (voltage dependent anion channel 1)
- FOSL1 (FOS like 1, AP-1 transcription factor subunit)
- MT1X (metallothionein 1X)
- SRPK2 (SRSF protein kinase 2)
- TMEM263 (transmembrane protein 263)
- COL6A1 (collagen type VI alpha 1 chain)
- IL32 (interleukin 32)
- ZBTB20 (zinc finger and BTB domain containing 20)
- TOX (thymocyte selection associated high mobility group box)
- GOLGA4 (golgin A4)
- TAPBP (TAP binding protein)
- LIMS1 (LIM zinc finger domain containing 1)
- TPT1 (tumor protein, translationally-controlled 1)
- RRBP1 (ribosome binding protein 1)
- MDM2 (MDM2 proto-oncogene)
- MX2 (MX dynamin like GTPase 2)
- KCNMA1 (potassium calcium-activated channel subfamily M alpha 1)
- BHLHE40 (basic helix-loop-helix family member e40)
